Organism: Homo sapiens
Source: Enrichr library LINCS L1000 Chem Pert
Set type: genes differentially expressed after treatment with a drug or compound
Resource: https://clue.io/

Up-regulated or higher (170):
CPQ, MT1E, GADD45B, DNAJC6, TNFAIP3, ATP5MC3, AKR1C2, ASAH1, STX1A, HEXA, HBEGF, MEG3, TIPARP, GSN, RNMT, PDCD6, NR1D2, MAPT, FN1, NPIPA1, CYP4B1, LAPTM4B, FHL2, HBE1, FOSL1,
HLA-B, EPHX1, ALDH1A3, SERPINA1, MT1X, MAFB, MICB, SAT1, EGR3, HLA-E, ECM1, MAOA, UCHL1, MIR22HG, MMP9, CDKN1A, TCF7, SYBU, NR4A1, NDUFA1, ENOSF1, GOLGA8A, IGFBP7, TSPAN7, ADIRF,
ATF3, HLF, SMAD3, IL6ST, DDX42, ECHDC2, SCD5, AREG, SORBS2, A2M, APOD, APOA2, PNMA1, FOS, SELENOP, GOLGA8H, SCP2, TFF3, AGT, ALB, SFN, SLC75A1, SPARC, IFI27, ACAA1,
CDKN1C, TRA2A, AMFR, TUSC3, PDE2A, DYNC1I1, CELF2, CTSB, KLHL24, THBS1, CFI, H1-2, DYNLT3, TUBB2A, PCCB, OPHN1, PLAT, DEFA4, PDK4, IFT25, GUSBP3, BEX3, ITGA4, TFPI2, EEF1A2,
NQO1, EGR1, CTSL, SCPEP1, LGALS3, LAGE3, MFAP2, MSX1, SPTLC2, ALDH5A1, SOX9, POLR2L, FGFR4, ANXA3, SOD1, UQCRH, DECR1, CD74, ITM2A, KLF9, PKD1P1, RIOK3, BACE2, FGF13, CHERP,
ENPP2, CCN2, SCG5, PER2, TENT5A, NR4A2, KLF7, HLA-C, PER3, ADH1B, ADAMTS1, CXCL8, KLF10, SLC67A1, LAMC2, CYP1B1, FUCA1, SERPINA3, FOSB, MATN2, SLC39A4, SMARCA4, PHLDA2, NENF, PROS1,
UQCRQ, LEF1, LRPAP1, IER3, MZT2A, KCNK1, SERPINF1, LAMC1, CCN1, TIMP3, MT1G, CYP1A1, RBP1, DUSP10, GPNMB, SDC2, MT1F, CTTN, KLF6, SULT1A1

Down-regulated or lower (75):
ACTG2, ADGRG2, AMIGO2, ASCC3, ATP1B1, AURKA, C6orf62, CA12, CCNA2, CDC25B, CHAC1, CHEK2, CHST2, CSTF1, DCN, EEF1D, EFEMP1, ELF5, ERBB2, FBL, FEN1, FKBP11, GAS1, GJA1, GRWD1,
GTPBP8, HILPDA, HOPX, HOXA10, HPGD, HSPA2, HSPA8, IGHM, IGKC, IGKV1-5, IGKV4-1, IGL, IL1R2, IMP3, MGAT2, MREG, MRPS12, NOC3L, OGT, PCNA, PDE4B, POLE2, PREB, PSMG1, PURA,
RAB22A, RAB4A, RARRES1, S100A7, SCAND1, SLC2A5, SLC38A2, SLC7A1, SLCO4A1, SNRPB, SUV39H1, SYNCRIP, TCF12, THAP11, TMEM158, TMPO, TNFRSF1A, TNFSF4, TRAPPC3, UBE2I, UBE2J1, UBE3C, UMPS, USO1, XBP1

Set: LJP006 HT29 24H-AT-7519-1.11
